Gene list: NFU1
Organism: Homo sapiens
Source: Harmonizome dataset CM4AI KOLF21J CRISPRi Gene Perturbation Atlas
Set type: gene perturbation
Association: gene-gene perturbation associations by differential expression of gene A following perturbation of gene B
Measurement: gene expression by RNA-seq
NFU1 iron-sulfur cluster scaffold. This gene encodes a protein that is localized to mitochondria and plays a critical role in iron-sulfur cluster biogenesis. The encoded protein assembles and transfers 4Fe-4S clusters to target apoproteins including succinate dehydrogenase and lipoic acid synthase. Mutations in this gene are a cause of multiple mitochondrial dysfunctions syndrome-1, and pseudogenes of this gene are located on the short arms of chromosomes 1 and 3. Alternatively spliced transcript variants encoding multiple isoforms have been observed for this gene. [provided by RefSeq, Dec 2011] (NCBI Entrez Gene Database, 27247)

Increased expression (278):
TCF24 DDX43 PRTN3 OAS3 TMOD1 CCER2 ANO3 PIWIL3 TULP2 KCNJ4 CMPK2 C1QTNF7 GH2 SYTL4 SLC16A10 LAMP5 PLCXD3 KCNMB1 CRYGN TM6SF2 SPMIP8 MEPE CORO6 TSPAN16 FRMD5
TTC29 LGALS9 MLIP RPA4 C16orf86 C19orf84 LONRF1 SLC26A4 OR11H4 SIX2 CD209 HBZ COL20A1 SPINK4 FA2H JUNB HTR6 SCN2A CSRP3 FGF23 NPAP1 KNG1 NCMAP OPRL1 TOMT
ZNF792 TDRD1 C9orf152 RLN1 MCOLN3 SOWAHB STX3 SPINK13 HYPK CYP26A1 PLXNB3 GRIA2 CD300A MAGEA4 MUC6 SOX14 TCHH DDN SIRPB2 SLC25A41 OR2AG2 LRCH2 SLC15A5 PLCH2 MGAM2
XPNPEP2 LOC114841035 SPINDOC EIF2S3B ALX1 PNLIPRP2 MYH7 CXCL13 SIM1 SPI1 PDF C20orf202 MTNR1B TMPRSS6 ACP3 HTD2 TEKTL1 TEX53 CPNE8-AS1 H3C14 ACP7 LHFPL7 FNDC11 RTL5 LARGE1
TENT5C SMIM36 MICOS13 USP48 PROC IL31RA CLIP4 DAO EDAR ZBTB12 CLDN2 C5orf58 PCDHA3 DNAI2 ZNF98 ANGPT4 LTC4S COL6A6 LIX1 RDH8 ABCA8 CDKL5 OOSP1 VCX3A CNTFR
CDS2 SLC12A1 PDE1B BHLHA9 GOLGA7B ARHGAP9 GJA9 MGAT1 MTOR KLK7 CPZ DES TTBK1 ALAS2 GP1BA CCDC154 KRTAP5-11 PHACTR3 ZNF474 CFAP47 ITGB2 WBP2NL CEP76 ITGA11 CTXN2
SLCO2B1 CLIC5 PLGLB1 LRRC17 GOLT1B APP ERICH6 CDH18 CRTAC1 CDHR5 TAF7L FASN DNAJC12 SPINK9 KLF6 TDRD10 PLET1 CXCR6 CYP2C18 P2RX3 RGS11 FCER1G OR56A4 IL11 EFCAB3
WNT7B FIBIN PSKH2 KLHL1 SULT2A1 SMPD3 GALC RIN1 ADAMTS18 ERVV-1 INSL3 CLUL1 KIF12 CHRDL2 PSMD9 ALDH1A1 OTP EYA4 ADAM11 SPAG6 RSPH9 RHEB BMP3 ZNF160 TMEM221
NRSN1 RHOJ EFCAB12 IL32 KCNK15 ACSBG2 IDI2 RIPPLY2 TSKS CTSC GPR61 NOS3 NXF2B TMPRSS12 SLCO1C1 PGM5 DEFB135 PSD4 SLC19A2 BACE2 PADI3 RERGL CMSS1 ZNF283 ATP6V1C2
FAM227B GDAP2 CHN2 ACTR2 SEC14L6 CDC42EP1 C6orf163 CA3 C1orf167 LMO2 ZDHHC4 KIAA0825 ASPH C1orf56 DOLPP1 PI4KA PANX1 LRRC9 ULK4 CTDSP2 TRIM35 TXNDC16 PUM2 ZNF709 FAN1
PIK3C2B DSCAM NBPF11 STS EFNA5 VIM NBPF19 HARS1 DIP2A MAP2K1 EEA1 NRBP2 NOL4L CC2D2A ESYT2 PDLIM5 YY1AP1 FNIP1 ROR2 COQ7 ACLY ITPRID2 DPP10 COL23A1 DCAF10
LEFTY2 TMEM259 NFIB

Decreased expression (189):
NSD3, MCRS1, IRAK3, ABLIM2, NEURL2, TSLIG3C, ABCA2, CDC42EP5, GNG3, ATAD3C, DNAI1, SERTAD1, CHMP1A, TP53, LPAR6, MYBPC2, MEIS3, UBN1, APPBP2, ZMAT5, DNAJC30, TRIM39, HSPA8, SPTLC3, FBXL3,
SNRPF, TTC14, ADNP, GPR158, WIF1, FBXW2, KIF2C, ATP1B1, GAS2L1, KLHL24, GHRL, SNRPD2, GRIA4, SLC4A3, RNF167, PLP2, KLHL31, CD8B, CBFA2T3, LYSMD1, DPPA5, DNAJB7, GPI, RAMP1, MRPL57,
DNAH2, USP9X, DBP, CPT1B, BTN1A1, TMPRSS11E, BAAT, DPF3, RAMP3, DRC5, CALR3, OTOA, MDGA1, LIME1, EFNB1, PHF6, SFRP5, LAT, QRFPR, CEL, FBXO15, IFT70A, AOC2, H4C12, ALKAL2,
NTMT2, RELCH, GDPD5, STX11, EXOSC8, KCNAB3, BOLL, SMTNL2, PACSIN2, IFIH1, TIFA, PDE2A, DGCR2, CALHM2, EIF4E2, PSPC1, ARID1A, HLA-DMA, AKAP8, SIN3A, RALA, PAWR, HNRNPC, DYNC2H1, PTPRB,
C3orf62, FOXL2, TBX19, LRP5, MPV17L2, SLC38A10, CDK10, CYB5B, FPGS, U2AF2, LUZP2, CASKIN1, NOL7, NFU1, UBE2B, ATP6AP2, LRRC23, CRAT, PDCD4, MOGAT1, PRR7, CKMT1B, PCSK5, JPH4, PTBP1,
ASXL2, ZNF407, TUBB, ERCC3, CLMB, DGKG, PIGO, AP1AR, TCF19, USP51, SATL1, ADAT1, NAALADL1, TMT1B, DRC10, PNPLA5, SREK1IP1, SUDS3, RPAIN, CCNB1, RHBDL2, B4GALT7, RAB3B, GNB5, SCARA3,
DCP1A, RBM47, RCC1, RSAD1, SGIP1, CDC27, RUBCN, NUP155, RNF181, ZNF425, PAGR1, PGAP6, MRPS17, ZNF34, PNPLA8, ZNF800, CD79B, VRTN, MORN3, SLC30A6, B3GALT2, EPN3, PYGM, MAOB, FLNC,
PLIN5, PITPNM3, SERPINE3, ZNF879, PROSER1, PPP1R1A, PARN, ACIN1, SUMO1, MLH3, PSMB6, PRPF18, AFF1, C19orf47
